CPC018 MCF7 6H-imodium-10.0
Homo sapiens, Enrichr library LINCS L1000 Chem Pert

Set type: genes differentially expressed after treatment with a drug or compound
Resource: https://clue.io/

Up-regulated or higher (52):
- AAK1 (AP2 associated kinase 1)
- ABL1 (ABL proto-oncogene 1, non-receptor tyrosine kinase)
- ADH5 (alcohol dehydrogenase 5 (class III), chi polypeptide)
- AMT (aminomethyltransferase)
- AMZ2 (archaelysin family metallopeptidase 2)
- APRT (adenine phosphoribosyltransferase)
- ATP6V0E1 (ATPase H+ transporting V0 subunit e1)
- ATP6V1F (ATPase H+ transporting V1 subunit F)
- BCL10 (BCL10 immune signaling adaptor)
- BMP2K (BMP2 inducible kinase)
- CACYBP (calcyclin binding protein)
- CDC14B (cell division cycle 14B)
- CDC20 (cell division cycle 20)
- CIB2 (calcium and integrin binding family member 2)
- CNMD (chondromodulin)
- DDX18 (DEAD-box helicase 18)
- DENR (density regulated re-initiation and release factor)
- DHRS12 (dehydrogenase/reductase 12)
- DLEC1 (DLEC1 cilia and flagella associated protein)
- DNTTIP2 (deoxynucleotidyltransferase terminal interacting protein 2)
- DTL (denticleless E3 ubiquitin protein ligase adapter)
- DTNB (dystrobrevin beta)
- EIF4B (eukaryotic translation initiation factor 4B)
- EIF5B (eukaryotic translation initiation factor 5B)
- ENPP1 (ectonucleotide pyrophosphatase/phosphodiesterase 1)
- FBXO9 (F-box protein 9)
- GABBR2 (gamma-aminobutyric acid type B receptor subunit 2)
- GNAI3 (G protein subunit alpha i3)
- H2AC11 (H2A clustered histone 11)
- HBS1L (HBS1 like translational GTPase)
- HLA-DOA (major histocompatibility complex, class II, DO alpha)
- HLA-DQB1 (major histocompatibility complex, class II, DQ beta 1)
- HMBS (hydroxymethylbilane synthase)
- HSPB1 (heat shock protein family B (small) member 1)
- INPP4A (inositol polyphosphate-4-phosphatase type I A)
- LRP3 (LDL receptor related protein 3)
- MAP2K3 (mitogen-activated protein kinase kinase 3)
- NAXD (NAD(P)HX dehydratase)
- NOTCH1 (notch receptor 1)
- NUP210 (nucleoporin 210)
- OGFRL1 (opioid growth factor receptor like 1)
- SLC27A3 (solute carrier family 27 member 3)
- SYNE2 (spectrin repeat containing nuclear envelope protein 2)
- WASHC3 (WASH complex subunit 3)
- ZSCAN18 (zinc finger and SCAN domain containing 18)
- ZSCAN2 (zinc finger and SCAN domain containing 2)
- ZSCAN5A (zinc finger and SCAN domain containing 5A)
- ZSWIM1 (zinc finger SWIM-type containing 1)
- ZWILCH (zwilch kinetochore protein)
- ZWINT (ZW10 interacting kinetochore protein)
- ZXDB (zinc finger X-linked duplicated B)
- ZXDC (ZXD family zinc finger C)

Down-regulated or lower (22):
CACNA1I S100A13 ARHGAP25 ZNF132 CTRB2 APBB2 DKK3 PPP2R5D MTMR7 DICER1 CDK10 IFT74 MTCL1 ANGPT2 CLN5 IPO13 GNG5 TAPBPL PDE4DIP AK2 GABRR2 TNFRSF4
